Organism: Homo sapiens
Source: Enrichr library LINCS L1000 Chem Pert
Set type: genes differentially expressed after treatment with a drug or compound
Resource: https://clue.io/

Up-regulated or higher (139):
ARF6 AKR1C2 ARID5A VWA7 APEH ELP4 BTF3P11 CFP ARHGAP33 CDH3 PKP3 FOXO4 ESR2 PSMA2 DNMT3L PPP1CA HK1 GTPBP1 LOX VAV3 CBLL1 DRD2 EIF3A BUB1 ANKRD12
SDHAF3 CDHR1 C5 SNCA HELZ DSE GDI2 FAM171A1 APOB QTGAL DHX8 STXBP2 NRG1 HUS1 BIRC3 FRS3 DPY19L1 CHRM3 ABRAXAS2 HFE DNAH9 ITPK1 CCDC144A PLS1 EIF5B
PRPH CALM1 DPM2 DDB2 C2CD5 CELSR3 IL16 DSG1 HDGFL3 DSC2 EID1 FCGR2A GCFC2 ABCA1 RHO TRMO CBFA2T3 RPS6 CEP250 CDK1 HS2ST1 FUS COL8A2 CYP2W1 CCL25
CPA4 LOC644450 NR0B2 COPS7A SYNGR3 DVL2 EN1 GNA15 FRS2 CPED1 DYNC2LI1 CDK4 PHC1 ITSN1 RBM15B OXSR1 FNDC3B EDA CGGBP1 EDNRA TCP10L3 NFKB2 CHPF CAV2 GTSE1
CRTAC1 PRKD3 FBXO9 MNAT1 DCAF10 CD81 CSHL1 CADM3 NR0B1 CD40 EP300 IGHA1 MBNL1 CLOCK ERLIN1 TRIM13 PCK2 POLE2 ENTPD1 ZNF706 CTF1 CRY2 ASRGL1 CAMSAP2 ANP32A
CEP76 ITGA6 ADCYAP1 HSD17B11 DENND2D CCP110 APOE GYS1 CHEK1 GPD2 FBN1 THAP11 FSCN1 ADH5

Down-regulated or lower (177):
AAGAB, AASS, ABCC6, ABCC8, ACAA2, ADAM17, ADCK2, ADSL, AGK, AHCYL2, AICDA, AKAP7, AKT1, AKTIP, ALDH3B1, ALPL, AMD1, ANKRD2, ANO10, ANXA11, AP1M2, AP4E1, APC2, APMAP, APPBP2,
ARID5B, ARSD, ASB1, ASIC2, ATP2C1, ATP6V0A1, ATP6V0E1, ATP9A, ATXN2L, BABAM2, BCLAF1, BIN1, BTD, C11orf71, CACNG5, CALCRL, CALM1, CALR, CALU, CAMK1D, CAMK1G, CCDC30, CCDC59, CCDC81, CCNC,
CD28, CD36, CD47, CD7, CDC14B, CDC16, CDC20, CDC42EP1, CDKN2D, CEACAM7, CEP85, CETN2, CHD7, CHML, CHRNA4, CILP, CIZ1, CLN8, CMKLR1, COCH, COL11A2, COPE, COPS7B, COPS8, COPZ1,
COPZ2, COX7C, CPA2, CPNE6, CTTN, CWH43, DDX52, DFFB, DHRS12, DMTN, DNAH6, DNAJC22, DOK4, DPYD, DRAM1, DSP, DUSP22, DUSP7, DYNLL1, E2F4, EEF1D, EGFR, ELK4, ESRRA, FAM13A,
FDFT1, FLAD1, FLJ42627, FNDC4, FRAT2, FTSJ1, GABRG2, GET1, GFI1B, GHRHR, GJB3, GNAI3, GNS, GPR88, GRN, GYG2, H4C4, HAVCR1, HCN2, HESX1, HKDC1, HMGCS1, HROB, ID4, IDH3G,
INKA2, ITIH4, KATNA1, KCTD12, KCTD5, KDM3A, KLF9, L1CAM, LAMB4, LDLRAD4, LRRC14, LYRM1, MAPKAPK2, MIR9-1HG, NPR1, NUP133, NUP62, NUS1P3, ODR4, OGFRL1, OXCT1, P4HA2, PGGT1B, PIGF, PNMA2,
POLG2, POP4, PRCP, PRPF18, PXMP2, PXN, RAC2, RECK, RGS2, SGCB, SLC37A4, SLC5A6, SPAG7, STAT5B, TAFAZZIN, TENT4A, TMCO1, TMED10, TMEM230, TMEM97, TSKU, TSPAN3, TWF2, UGCG, XBP1,
ZNF10, ZNF79

Gene set: CPC001 HA1E 24H-rottlerin ncgc00025228-11-10.0
